# BRD-A09062839_Amyleine hydrochloride_A375_6.0_h_10.0_um

Organism: Homo sapiens
Source: Harmonizome dataset LINCS L1000 CMAP Signatures of Differentially Expressed Genes for Small Molecules
Set type: small molecule perturbation
Association: gene-small molecule associations by differential expression of gene following small molecule perturbation
Measurement: gene expression by L1000 assay

Increased expression (31):
- PAM (peptidylglycine alpha-amidating monooxygenase)
- 1060P11.3
- BCL11A (BCL11 transcription factor A)
- YBX3 (Y-box binding protein 3)
- COL6A2 (collagen type VI alpha 2 chain)
- RPS4Y1 (ribosomal protein S4 Y-linked 1)
- TFF1 (trefoil factor 1)
- CD40 (CD40 molecule)
- HSPA1A (heat shock protein family A (Hsp70) member 1A)
- MAPT (microtubule associated protein tau)
- NID2 (nidogen 2)
- GUCY1A1 (guanylate cyclase 1 soluble subunit alpha 1)
- GRB7 (growth factor receptor bound protein 7)
- IGFBP4 (insulin like growth factor binding protein 4)
- PLXND1 (plexin D1)
- TNC (tenascin C)
- TNS1 (tensin 1)
- NME4 (NME/NM23 nucleoside diphosphate kinase 4)
- NR1H2 (nuclear receptor subfamily 1 group H member 2)
- MSMB (microseminoprotein beta)
- CXCL9 (C-X-C motif chemokine ligand 9)
- ANKRD10 (ankyrin repeat domain 10)
- A2M (alpha-2-macroglobulin)
- CENPE (centromere protein E)
- TNFAIP6 (TNF alpha induced protein 6)
- COL4A1 (collagen type IV alpha 1 chain)
- COL4A2 (collagen type IV alpha 2 chain)
- IGFBP5 (insulin like growth factor binding protein 5)
- PLPP3 (phospholipid phosphatase 3)
- HOXC6 (homeobox C6)
- ENPP2 (ectonucleotide pyrophosphatase/phosphodiesterase 2)

Decreased expression (34):
- BST2 (bone marrow stromal cell antigen 2)
- FBLN1 (fibulin 1)
- CLU (clusterin)
- NQO1 (NAD(P)H quinone dehydrogenase 1)
- MICAL2 (microtubule associated monooxygenase, calponin and LIM domain containing 2)
- IFI6 (interferon alpha inducible protein 6)
- LRRN3 (leucine rich repeat neuronal 3)
- MECOM (MDS1 and EVI1 complex locus)
- SLC7A11 (solute carrier family 7 member 11)
- GSTM3 (glutathione S-transferase mu 3)
- SKP1 (S-phase kinase associated protein 1)
- RBP1 (retinol binding protein 1)
- GATA6 (GATA binding protein 6)
- RNASE1 (ribonuclease A family member 1, pancreatic)
- RPA3 (replication protein A3)
- MIR22HG (MIR22 host gene)
- S100A8 (S100 calcium binding protein A8)
- QPRT (quinolinate phosphoribosyltransferase)
- SPON1 (spondin 1)
- PSMG1 (proteasome assembly chaperone 1)
- RBP4 (retinol binding protein 4)
- MDK (midkine)
- S100A9 (S100 calcium binding protein A9)
- LYPD1 (LY6/PLAUR domain containing 1)
- DNAJC15 (DnaJ heat shock protein family (Hsp40) member C15)
- FNTA (farnesyltransferase, CAAX box, subunit alpha)
- IFIT1 (interferon induced protein with tetratricopeptide repeats 1)
- SLC25A13 (solute carrier family 25 member 13)
- CD69 (CD69 molecule)
- ISG15 (ISG15 ubiquitin like modifier)
- ANXA7 (annexin A7)
- LYRM1 (LYR motif containing 1)
- DHRS2 (dehydrogenase/reductase 2)
- CXCL14 (C-X-C motif chemokine ligand 14)
